# CPC006 SKM1 6H-mst- 312-11.1

Organism: Homo sapiens
Source: Enrichr library LINCS L1000 Chem Pert
Set type: genes differentially expressed after treatment with a drug or compound
Resource: https://clue.io/

Up-regulated or higher (101):
- ABCC3 (ATP binding cassette subfamily C member 3)
- ACTL7A (actin like 7A)
- ADAP1 (ArfGAP with dual PH domains 1)
- ADCY2 (adenylate cyclase 2)
- ADH5 (alcohol dehydrogenase 5 (class III), chi polypeptide)
- AICDA (activation induced cytidine deaminase)
- ALDH6A1 (aldehyde dehydrogenase 6 family member A1)
- AMACR (alpha-methylacyl-CoA racemase)
- AMIGO2 (adhesion molecule with Ig like domain 2)
- ANXA2P1 (annexin A2 pseudogene 1)
- ANXA2P2 (annexin A2 pseudogene 2)
- AP1M2 (adaptor related protein complex 1 subunit mu 2)
- AP2S1 (adaptor related protein complex 2 subunit sigma 1)
- AP3S2 (adaptor related protein complex 3 subunit sigma 2)
- ARHGAP26 (Rho GTPase activating protein 26)
- ARHGAP35 (Rho GTPase activating protein 35)
- ASAH1 (N-acylsphingosine amidohydrolase 1)
- ASS1 (argininosuccinate synthase 1)
- ATP6V0B (ATPase H+ transporting V0 subunit b)
- BAP1 (BRCA1 associated deubiquitinase 1)
- BGN (biglycan)
- BIN3 (bridging integrator 3)
- BIRC2 (baculoviral IAP repeat containing 2)
- BIRC5 (baculoviral IAP repeat containing 5)
- BNC2 (basonuclin zinc finger protein 2)
- BNIP3 (BCL2 interacting protein 3)
- BRAP (BRCA1 associated protein)
- BTD (biotinidase)
- C1QA (complement C1q A chain)
- C1QB (complement C1q B chain)
- CASP10 (caspase 10)
- CCDC85B (coiled-coil domain containing 85B)
- CCHCR1 (coiled-coil alpha-helical rod protein 1)
- CD3E (CD3 epsilon subunit of T-cell receptor complex)
- CDC27 (cell division cycle 27)
- CDH4 (cadherin 4)
- CDH8 (cadherin 8)
- CDHR1 (cadherin related family member 1)
- CEP135 (centrosomal protein 135)
- CEP76 (centrosomal protein 76)
- CES2 (carboxylesterase 2)
- CHMP7 (charged multivesicular body protein 7)
- CILP (cartilage intermediate layer protein)
- CMAS (cytidine monophosphate N-acetylneuraminic acid synthetase)
- COPZ2 (coat protein complex I subunit zeta 2)
- CRYGB (crystallin gamma B)
- CRYGC (crystallin gamma C)
- CTRB2 (chymotrypsinogen B2)
- CYP3A43 (cytochrome P450 family 3 subfamily A member 43)
- DNAH9 (dynein axonemal heavy chain 9)
- DRD1 (dopamine receptor D1)
- DTNA (dystrobrevin alpha)
- DUSP3 (dual specificity phosphatase 3)
- EPS8L1 (EPS8 signaling adaptor L1)
- ERAL1 (Era like 12S mitochondrial rRNA chaperone 1)
- FAIM (Fas apoptotic inhibitory molecule)
- FAM184A (family with sequence similarity 184 member A)
- FBLN2 (fibulin 2)
- FBXW10B (F-box and WD repeat domain containing 10B)
- FDFT1 (farnesyl-diphosphate farnesyltransferase 1)
- FOXJ3 (forkhead box J3)
- GABRP (gamma-aminobutyric acid type A receptor subunit pi)
- GAL (galanin and GMAP prepropeptide)
- GHR (growth hormone receptor)
- GNAS (GNAS complex locus)
- GPATCH8 (G-patch domain containing 8)
- GRN (granulin precursor)
- GTF2H3 (general transcription factor IIH subunit 3)
- HAVCR1 (hepatitis A virus cellular receptor 1)
- HDC (histidine decarboxylase)
- HEMK1 (HemK methyltransferase 1, mitochondrial release factors N(5)-glutamine)
- HMOX1 (heme oxygenase 1)
- HNRNPH2 (heterogeneous nuclear ribonucleoprotein H2)
- JMJD7 (jumonji domain containing 7)
- JPT2 (Jupiter microtubule associated homolog 2)
- KIRREL1 (kirre like nephrin family adhesion molecule 1)
- LONP2 (lon peptidase 2, peroxisomal)
- MFNG (MFNG O-fucosylpeptide 3-beta-N-acetylglucosaminyltransferase)
- MYC (MYC proto-oncogene, bHLH transcription factor)
- MYCBP (MYC binding protein)
- NALF2 (NALCN channel auxiliary factor 2)
- NFX1 (nuclear transcription factor, X-box binding 1)
- NKAPD1 (NKAP domain containing 1)
- NOP14-AS1 (NOP14 antisense RNA 1)
- PATJ (PATJ crumbs cell polarity complex component)
- PLEKHH3 (pleckstrin homology, MyTH4 and FERM domain containing H3)
- PUM2 (pumilio RNA binding family member 2)
- RAB31 (RAB31, member RAS oncogene family)
- RNH1 (ribonuclease/angiogenin inhibitor 1)
- SLC37A4 (solute carrier family 37 member 4)
- SOX11 (SRY-box transcription factor 11)
- STAMBP (STAM binding protein)
- SZRD1 (SUZ RNA binding domain containing 1)
- TCP11L1 (t-complex 11 like 1)
- TLCD3A (TLC domain containing 3A)
- TMED10 (transmembrane p24 trafficking protein 10)
- TNC (tenascin C)
- TNFRSF21 (TNF receptor superfamily member 21)
- TWF2 (twinfilin actin binding protein 2)
- XPNPEP2 (X-prolyl aminopeptidase 2)
- XYLB (xylulokinase)

Down-regulated or lower (63):
AAGAB ABCF2 ADGRE5 ALDH3A2 ANKRD36BP2 APEH APOOL ARHGAP11A ARHGDIB ATP5MJ ATP6V0C ATP6V1D BRIX1 BTN3A1 CD86 CDK1 CDK10 CMPK1 CNIH1 CNOT6 COL4A3 CPNE3 CRIPT CTNNAL1 CYP2E1
DAXX DPF2 DR1 DSN1 DTNA EAF2 ECEL1 ECPAS ENOPH1 EPHX2 FUBP1 GATA3 GFAP GOLGB1 GPATCH3 HROB INF2 ING1 ITGA2B JADE2 KAT7 KHDRBS3 KIAA0319L LOC100499177 MAU2
NCAPD3 NPRL3 OXCT1 PCLAF POU4F2 PRPF18 PRUNE1 RB1 SMNDC1 STX4 TFDP1 TJP1 TOMM34
